Organism: Homo sapiens
Source: Enrichr library LINCS L1000 Chem Pert Consensus Sigs
Set type: genes differentially expressed after treatment with a drug or compound
Resource: https://maayanlab.cloud/sigcom-lincs/#/Download

Up-regulated or higher (243):
KYNU MLH3 FEZ1 A2M DNAJC15 CA2 SRC RBM47 CAMK2N1 KRT13 IFI27 SAP30 DKK1 IRF4 HSPH1 TNFRSF17 DNAJB1 CD8A TIPARP SERPINA5 TGIF1 TSG101 TIMP3 KRT5 SLC6A14
HERPUD1 PHLDA1 DUSP5 PPP1R12A PEG3 CTH DEPP1 TF HSPA6 SERPINB2 AHR ZFP36L1 JUN ADO PMP22 MBNL2 ARFGEF2 FOXG1 PRPF4 CXCL12 DAXX EAPP LPXN MNAT1 LGALS3
SPRR3 CCL5 APOD RNF128 JAG1 CYP27B1 GZMB MYBL1 IL17RB GUCY1A1 TNC COL6A3 GNLY ENTPD1 HSPA1A NPY1R MGP CD9 ZCCHC8 ABHD4 GPR183 DNAJB9 EMP1 BCL2L1 NDUFB8
TIMP1 GSAP F13A1 CDO1 NT5DC2 TSC22D3 MYO5C CYTIP ELF1 CPB1 ELK3 UBB HNRNPH1 TFEC AREG MMP12 DDIT4 KRT14 IER5 NRIP1 TGM3 SNX11 ARNT2 BBX GLDC
PTN COL1A2 CLIC3 CRYL1 FOS WBP2 SUCLA2 ANXA1 ECM1 IL2RB MAMLD1 PSPC1 TNFSF4 RAPGEF2 CDKN1A COX7A1 ATF3 HSPB1 CCR7 ARMCX1 EPB41L3 LMO4 CYP1A1 TGDS TVP23B
IL33R FGF13 ENOPH1 XPNPEP1 SLC12A2 S100P VWF CDKN1B NPR2 GABRP HBD SPINK1 LYPLA1 STC2 IARS2 RNF6 PXN DNAJC6 CYP1B1 SLC2A10 XCL1 CXCL10 NACC2 RNASE6 AK4
HES1 GLIPR1 DDIT3 KRT19 TNFRSF11B ATXN1 ARMCX3 CCND2 SLC6A8 EFHD1 FHL1 CPE NFE2L2 CHMP6 GPX7 BLNK KLHL9 IGSF1 ZNF217 BTG1 PPP1R3C CELSR2 HOXB2 CRNN PLCB1
POSTN ATP2A2 JMJD6 PCSK1N CFLAR DYNLT1 P4HTM RRP8 ANPEP ADGRG2 RGS1 CITED2 TGFA RAB33A SLC19A2 ANO1 SPEN PSMD10 LAP3 SASH1 KIAA0753 IFI6 CARD10 TIMM17B CXCR4
WNT5B ACTA2 CCNG2 ADAM10 HK2 ZNF185 MANF UPP1 ADIRF IL1RN APOLD1 SERPINA3 E2F2 PPIC BAG3 IPO13 GLUD1 FUT8 JCHAIN OSR2 CCL19 HSP90B1 GADD45A ZMIZ1 CALHM2
COL15A1 LYST CRYAB NSMAF SPAG4 DENND2D INTS6 RAP2A TDO2 JAM3 GPER1 HMGB2 CLU VCAN ZMYM2 IL7R MAPKAPK2 GEM

Down-regulated or lower (243):
SELENOP, SOD2, UCP2, NMU, TCIM, PTGS2, SHTN1, NNMT, COL18A1, EEF1D, WT1, SRD5A1, HIGD2A, SERPINB7, FCGR3B, INPP5A, PLS1, PLA2G2A, RFK, SORD, CHCHD7, ANAPC15, ASRGL1, LYRM4, RPS6KA2,
TCN1, TSPAN1, MTPAP, SNRNP25, CHST15, ID1, SLC25A46, CCDC68, TSPAN8, NETO2, CXADR, IL18, DES, LOX, AKAP8, DHCR7, LYPD1, FABP4, EMP3, PPP2R5E, BMP2, NEFH, SLC4A4, CXCL5, STK10,
RAI14, MUC5B, CEACAM6, SCP2, CXCL6, KRT20, F2RL1, EPHB2, BMP4, FERMT1, KRT1, P3H2, SH3BP4, CLNS1A, SPON1, PRSS16, PDGFRL, BCL11A, ENC1, GPX2, RGS10, CHEK2, SFTPC, PPP1R13B, SIK1,
ERAP2, HSDL2, LPCAT1, MECOM, MSRB1, SEH1L, HOXD1, LPCAT3, SFN, TFRC, CXCL1, FCGBP, SULT1B1, SC5D, TXNDC9, NR3C2, TKT, HAL, FLG, GDI2, NXN, SRSF6, TES, GAL, FCN1,
SMAD3, LEPR, MFHAS1, ID3, FLRT3, FASTKD5, IL1R1, VPS26A, FAR2, GULP1, PID1, TMEM45A, YTHDF1, GJA1, IMPA2, SELENBP1, SFTPB, CLEC7A, TAGLN, LMO3, SCGB2A1, CHL1, UXS1, CD55, PLAAT4,
UGCG, FOXO1, LCE2B, ST3GAL5, PIGB, CDHR1, DSC1, ABLIM1, CNTNAP2, HSD17B6, YWHAB, TTC39A, FBXO21, CYP4B1, EGLN3, ASS1, PI3, NFATC1, PDLIM1, PTX3, COL7A1, ALOX5, FGFR3, TNNT1, TGFBRAP1,
GPA33, CCL20, LTB, PRSS21, SOWAHC, LIMCH1, C4BPA, MSRB2, CXCL8, MOAP1, CFB, CLIC5, HPGD, ARG1, TFF3, ACSL5, LIG1, CYBA, OSMR, BCL11B, CAT, GNG12, PAEP, CA12, TIMM9,
LGALS9, SLC7A11, SFTPA2, AK1, KRT10, SLC75A1, WLS, CPS1, MMP10, YME1L1, ACAT2, STARD7, SLC26A3, P2RX5, NDNF, LXN, LITAF, DIRAS3, EGR3, METRN, MARCKSL1, PLAUR, GPM6B, OLFM1, SERPINE2,
KRT2, ABCC4, DCK, ME1, TACSTD2, NCAM1, SST, OXA1L, GSTA4, METTL8, C3, RET, EFNA1, ETFB, ARL5A, SHC1, TFPI2, PLN, WFDC2, MSLN, SORL1, DHCR24, TGM2, MLPH, SLC25A6,
CAMP, DSG1, RFC5, ZBTB35, GCA, MBOAT7, RCAN1, PGLS, IGF1, TTC3, MALL, PTP4A2, CP, SCNN1A, CD40, RNASET2, SLPI, ZC3HAV1

Set: GALR3 ALARIN
